# CPC019 HA1E 6H-BRD-A68061604-10.0

Organism: Homo sapiens
Source: Enrichr library LINCS L1000 Chem Pert
Set type: genes differentially expressed after treatment with a drug or compound
Resource: https://clue.io/

Up-regulated or higher (86):
- AASS (aminoadipate-semialdehyde synthase)
- ABCC6 (ATP binding cassette subfamily C member 6)
- ACKR4 (atypical chemokine receptor 4)
- ACRV1 (acrosomal vesicle protein 1)
- AKR1C3 (aldo-keto reductase family 1 member C3)
- ANK1 (ankyrin 1)
- ANK2 (ankyrin 2)
- APBA1 (amyloid beta precursor protein binding family A member 1)
- ARID3B (AT-rich interaction domain 3B)
- ARID4B (AT-rich interaction domain 4B)
- ARPC2 (actin related protein 2/3 complex subunit 2)
- ASB4 (ankyrin repeat and SOCS box containing 4)
- BATF (basic leucine zipper ATF-like transcription factor)
- BMP10 (bone morphogenetic protein 10)
- C5 (complement C5)
- CAT (catalase)
- CBFA2T2 (CBFA2/RUNX1 partner transcriptional co-repressor 2)
- CBLL1 (Cbl proto-oncogene like 1)
- CCDC25 (coiled-coil domain containing 25)
- CCDC91 (coiled-coil domain containing 91)
- CCL5 (C-C motif chemokine ligand 5)
- CD164 (CD164 molecule)
- CD7 (CD7 molecule)
- CDK16 (cyclin dependent kinase 16)
- CLCN7 (Cl-/H+ antiporter 7)
- CLPP (caseinolytic mitochondrial matrix peptidase proteolytic subunit)
- CNOT3 (CCR4-NOT transcription complex subunit 3)
- CNOT8 (CCR4-NOT transcription complex subunit 8)
- COL1A1 (collagen type I alpha 1 chain)
- COLGALT2 (collagen beta(1-O)galactosyltransferase 2)
- CORO1A (coronin 1A)
- CRB1 (crumbs cell polarity complex component 1)
- CREB1 (cAMP responsive element binding protein 1)
- CRISP1 (cysteine rich secretory protein 1)
- CYP51A1 (cytochrome P450 family 51 subfamily A member 1)
- DENR (density regulated re-initiation and release factor)
- DHX9 (DExH-box helicase 9)
- DNAI2 (dynein axonemal intermediate chain 2)
- DPF2 (double PHD fingers 2)
- DSG2 (desmoglein 2)
- EBNA1BP2 (EBNA1 binding protein 2)
- EDA (ectodysplasin A)
- EHD2 (EH domain containing 2)
- EID1 (EP300 interacting inhibitor of differentiation 1)
- ENTREP3 (endosomal transmembrane epsin interactor 3)
- EPB41L1 (erythrocyte membrane protein band 4.1 like 1)
- FBXL6 (F-box and leucine rich repeat protein 6)
- FPGS (folylpolyglutamate synthase)
- GNAT1 (G protein subunit alpha transducin 1)
- GRIK1 (glutamate ionotropic receptor kainate type subunit 1)
- IL16 (interleukin 16)
- IL22RA1 (interleukin 22 receptor subunit alpha 1)
- ITGA8 (integrin subunit alpha 8)
- JMJD7 (jumonji domain containing 7)
- KAT7 (lysine acetyltransferase 7)
- KHDRBS3 (KH RNA binding domain containing, signal transduction associated 3)
- LAMB4 (laminin subunit beta 4)
- LHX1 (LIM homeobox 1)
- MAU2 (MAU2 sister chromatid cohesion factor)
- MBNL1 (muscleblind like splicing regulator 1)
- MLNR (motilin receptor)
- NAXD (NAD(P)HX dehydratase)
- NFKBIB (NFKB inhibitor beta)
- NOTCH1 (notch receptor 1)
- NPM1 (nucleophosmin 1)
- OGDH (oxoglutarate dehydrogenase)
- OPRM1 (opioid receptor mu 1)
- PDE4DIP (phosphodiesterase 4D interacting protein)
- PGGHG (protein-glucosylgalactosylhydroxylysine glucosidase)
- PLEKHH3 (pleckstrin homology, MyTH4 and FERM domain containing H3)
- PPFIBP2 (PPFIB scaffold protein 2)
- PPIA (peptidylprolyl isomerase A)
- PRY (PTPN13 like Y-linked)
- PSMB5 (proteasome 20S subunit beta 5)
- PTK2B (protein tyrosine kinase 2 beta)
- RFC2 (replication factor C subunit 2)
- SLC26A1 (solute carrier family 26 member 1)
- TAPBPL (TAP binding protein like)
- TGFBR2 (transforming growth factor beta receptor 2)
- TLE6 (TLE family member 6, subcortical maternal complex member)
- TMT1A (thiol methyltransferase 1A)
- WNT6 (Wnt family member 6)
- XK (X-linked Kx blood group antigen, Kell and VPS13A binding protein)
- ZNF132 (zinc finger protein 132)
- ZNRF4 (zinc and ring finger 4)
- ZRSR2 (zinc finger CCCH-type, RNA binding motif and serine/arginine rich 2)

Down-regulated or lower (48):
BYSL, CSPG5, ART3, CDKN1A, NEU2, BEND5, C11orf71, MBD3, ABHD2, ZNF821, HLA-DMA, ZNF83, PRCP, CSNK1A1, ASB6, ASIC2, CUL3, ARHGAP4, HEATR1, HCG4, FMO2, PARP2, F11R, CYP2A7, OR10J1,
KLRC3, ATP2B1, NRIP1, ADAP2, DYNLL1, PTPN1, PTPRK, ATXN10, LRPAP1, GAA, KIF18B, ATF7IP, CLDN7, ARID5B, CACNA1I, CEP135, TOX4, CCDC59, GOLGA1, PPIL2, CLINT1, TFEB, BCAT1
